# CRCGN017_MCF10A.TP53.M_24H:D12

Organism: Homo sapiens
Source: Harmonizome dataset Carcinogenome Chemical Perturbation Carcinogenicity Signatures
Set type: small molecule perturbation
Association: gene-small molecule perturbation associations by differential expression of gene following small molecule perturbation
Measurement: gene expression by L1000 assay

lg100754 0.11 um perturbation at 24 h in MCF10A.TP53.M (Carcinogenome)

Increased expression (11):
- PDLIM1 (PDZ and LIM domain 1)
- PACSIN3 (protein kinase C and casein kinase substrate in neurons 3)
- CCP110 (centriolar coiled-coil protein 110)
- DUSP11 (dual specificity phosphatase 11)
- TLCD3A (TLC domain containing 3A)
- IQGAP1 (IQ motif containing GTPase activating protein 1)
- CNRIP1 (cannabinoid receptor interacting protein 1)
- BAG3 (BAG cochaperone 3)
- HOXA5 (homeobox A5)
- CHN1 (chimerin 1)
- SLC5A6 (solute carrier family 5 member 6)

Decreased expression (9):
- DHRS7 (dehydrogenase/reductase 7)
- HSPA8 (heat shock protein family A (Hsp70) member 8)
- REEP5 (receptor accessory protein 5)
- GDF15 (growth differentiation factor 15)
- TOMM70 (translocase of outer mitochondrial membrane 70)
- DSE (dermatan sulfate epimerase)
- PPP2R5E (protein phosphatase 2 regulatory subunit B'epsilon)
- ALDH7A1 (aldehyde dehydrogenase 7 family member A1)
- LSM5 (LSM5 homolog, U6 small nuclear RNA and mRNA degradation associated)
